# K562 SB431542 1ΜM 24H

Organism: Homo sapiens
Source: Enrichr library Sciplex Drug Perturbation Signatures 2025
Set type: genes differentially expressed after treatment with a drug or compound
Resource: https://jaspar.elixir.no/

Up-regulated or higher (500):
NSD2, TRIP12, TMEM120B, NEBL, CHD4, SRBD1, RNF24, GSTO1, RNF149, SART1, TARBP1, GFOD1, EIF2B3, BRWD1, PTPRA, FER, KCNK1, PEX6, ETFDH, MAPK8, GLO1, ANKRD17, PUM2, GCLM, VDAC2,
YWHAQ, BRIP1, MUTYH, ADAMTSL4, PPARA, RDH11, PROS1, BLVRB, IQCB1, MLH1, RTL10, NCAM2, LMBRD1, DAAM1, CAMKMT, AFG2A, AK8, ASH1L, RPS13, QKI, TONSL, UBE2D2, HMMR, FANCA, RIPOR3,
RRBP1, TXNRD1, EIF3A, PCYT1A, FRRS1, RALA, TNPO1, GBE1, MND1, GPHN, USP33, AMOTL1, BAHD1, RAPGEF2, BAIAP2L1, RELN, APOLD1, TP53BP2, TOX4, RBCK1, FAM168B, MMADHC, LRR1, ORC4, PPIB,
RAI14, PTPRC, LSM3, RNF213, CUL1, PFN1, RABGEF1, RLF, MACC1, MED23, SRSF10, LAPTM4B, HECTD1, IQGAP2, LRBA, LRP6, SPTLC2, SAMD4A, BTBD7, ATP5F1B, AMFR, DDX50, TENT4B, NEMF, ASXL2,
DIAPH3, R3HDM2, MCPH1, SNX25, AMMECR1L, PPIG, KIAA1328, LRIG1, TMC6, TNIK, SUMF2, TMEM192, GDE1, UBXN4, INTS2, BRD2, POFUT3, DPY19L4, ARHGAP5, STXBP4, ORC5, FBXO11, ADGRV1, ANGPT1, HIBADH,
RPL35, ADAMTS14, NFATC3, ADGRB3, AKAP12, PRKX, LYN, ZCCHC7, FNBP1, SNX1, TXNDC11, SORT1, STAT5B, KCNQ5, AGAP1, GMPS, CNST, LTBP1, POM121, RPL27, MEF2A, NCALD, BPTF, MLLT10, IL6ST,
PPARD, FTH1, GALK2, MYO9A, SLC25A40, STON2, CA8, RPLP2, ITGA5, IPO9, SH3GL1, NDUFV3, EARS2, PI4KA, VTI1A, SLC10A7, YME1L1, SLC33A1, HIPK2, PTBP3, GP6, ALDH1A2, ADH5, EZR, PAICS,
RHAG, PKN2, ANK3, IGSF1, IMMP2L, DUS2, TENM1, GULP1, RABGAP1L, TXNDC12, R3HCC1L, MAP4K3, RNF217, SOCS4, SLC25A12, REST, ATAD2, SNX8, TMEM131L, NETO2, DMWD, UBR4, DPP8, PIK3CA, SERPINA2,
TAF12, BCAT1, MYO18B, POU2F1, ABHD3, DEPDC5, MED13, DDIT4, ARL5A, SPPL2A, SLC7A11, DNAH14, STK17A, MTHFD1L, CBR4, TXNIP, PTPN1, AVL9, FBXW7, STAM, GOLGA3, RBM12, LMNB2, IMMP1L, HMBOX1,
SPTBN1, NFATC2IP, NEDD4, CNOT2, TMEM41B, ATAD5, TCERG1, SPAG9, PAN3, NGLY1, LDAH, GOLGA4, INTS9, HIC2, QPRT, TNFRSF10A, RERE, GABRG3, ANKRD11, ATP5F1A, CYRIB, RPL36A, TBC1D14, SIRAL2, VPS53,
ANK1, CLEC16A, STXBP5, GNPDA1, PHIP, ZEB2, ERP44, CPED1, CHD9, LIMS1, EYS, EPB41L2, RPS6KC1, ZRANB3, KIAA0232, MAP2K1, ELOVL7, LMAN2, RPL32, ZMYND8, BCKDHB, DFFA, SCLT1, CERT1, RABEP1,
VWDE, JUP, VPS37A, TLN1, VGF, SLC2A1, CMBL, ICMT, ZFP82, CLOCK, UBE2J1, CHORDC1, MARCHF3, IGF2BP3, TTC27, MKRN1, AGO1, POGLUT3, DNAJC1, GTF3A, ZNF142, NOP56, ABHD12, GATA2, ATL2,
SMARCC2, EIF3D, PSMD13, ADAM17, IST1, NCOA6, PRELID2, NKTR, AMBRA1, UBE2D3, USP6NL, CD53, MTHFD1, EPB41, ATG10, FNBP4, MCM9, PLOD3, RNF26, LGALS8, CPNE7, PAXBP1, NSD3, PCLAF, SECISBP2L,
PHF21A, SUMO1, PRKCB, TFB1M, KCNMB3, PTH2R, PLEC, TNFAIP8, PIP4K2A, DPH6, INVS, PSME4, SUGP2, AKAP10, PPP1R12B, CSMD1, E2F6, XIAP, DAZAP1, SF3B3, SORCS1, SNX9, MFSD11, ZFAND6, RB1CC1,
P4HA1, YWHAG, KIF13B, CCM2, COIL, MAN1A1, NBAS, FOXK1, SLC5A3, FGGY, DPY19L3, RUSC2, TRIM25, FAM13A, CDH12, ABI2, SMC4, ANKRD26, JADE3, SCAF8, MYL6, SLC6A6, STRN, FAM222B, MGME1,
SMAP2, TULP4, ASCC3, ARID1B, URB1, GAB2, OPA3, ZMYM4, ARHGAP24, PCBD2, KLHL23, LDLR, SLCO2B1, ZFAND3, PDPK1, API5, YTHDF1, ATXN7L1, YJU2B, TPR, SLC6A4, EPHA6, UNC45A, VWA8, STX12,
CALN1, LIMK1, PRKD2, TUBGCP2, HM13, POM121C, SMARCA5, DHCR7, ORAI2, SIL1, TMOD1, HSPA5, TNRC6A, TOR1AIP1, PLEKHA5, CHD1, CLIP2, SBF2, UVRAG, LRP11, UBE2K, GMPR, PICALM, PRKAR1B, AFDN,
ZNF124, YARS1, TRUB2, FADS2, FLNA, BAZ2B, SEL1L, PUDP, SMARCC1, GLG1, XPO4, LRSAM1, ZNF644, USP12, EXOC6, PRRC2A, PCDHB16, MAGOHB, SAMD8, N4BP1, MGA, ACBD3, RPL9, PRKCA, COX6A1,
TANGO2, COA1, RFX7, DMXL2, GALNT5, BRCA1, GALNTL6, TNFRSF10B, PIK3CB, PPP1R9B, ISG20L2, ENO1, FARP2, RSL1D1, ACTN4, RTN3, INTS4, AGPAT3, DNAJC5, ARID1A, AHCYL1, TIMM23B, PPP2R2A, MACF1, PGK1,
DYM, TUBA1B, RAB8B, ATP13A3, MOCOS, TLK1, SQSTM1, PNRC1, HERC4, GPC5, ZFYVE9, BAZ1B, SNRNP200, MAP3K5, ZFPM2, LAMP1, PIAS2, CNTNAP2, EXTL2, ATXN10, ZNF655, EHMT2, LRIF1, RBBP6, EZH2

Down-regulated or lower (499):
ABCC4, ABHD2, ABHD5, ABL1, ABL2, ACAD10, ACADM, ACAP2, ACBD6, ACOX1, ACSL4, ACSS2, ACYP2, ADAMTS3, ADD3, ADGRE2, AFF1, AFG3L2, AGPAT4, AHCYL2, AIG1, AKIRIN1, ALG13, ANKLE2, ANKRD28,
ANTXR2, ANXA7, AP1G1, AP3D1, APLP2, APPBP2, ARFGAP3, ARID2, ARID3A, ARIH1, ATF7IP2, ATG13, ATP11A, ATP1B3, ATP6V0E1, ATXN3, BBS4, BBX, BHLHE40, BICD1, BIRC6, BLTP1, BLTP3B, BMPR2, BRAF,
BRD7, BRI3BP, BSG, BUB1B, CAB39, CAP1, CAPRIN1, CAPZB, CAVIN1, CBFA2T2, CCND3, CCT3, CDC25C, CDC42BPA, CDC42SE2, CDIN1, CDK1, CDK12, CDK13, CDK6, CDR2, CDYL, CELF1, CENPP, CEP104,
CEP350, CEP85, CERS6, CHD8, CHST11, CKAP5, CLASP1, CLASP2, CLTC, CLTCL1, CMIP, CNOT10, CNOT6, COG5, COMMD10, COPB1, CPSF1, CRADD, CRKL, CRPPA, CSE1L, CSTPP1, CTBP2, CTNNA1, CUL2,
CUX1, DCAF7, DCUN1D5, DDB1, DDHD1, DDOST, DDX17, DDX18, DDX46, DENND1A, DESI2, DHCR24, DHDDS, DHX9, DIP2A, DLGAP3, DNM2, DNPEP, DOCK11, DSG2, EDARADD, EFCAB14, EFTUD2, EGLN3, EIF2S3,
EIF3H, EIF3L, EIF5AL1, EIF5B, ELOVL6, EML4, ENOSF1, EP400, EPC1, EPC2, ETV6, EXOC4, FAF1, FAM13B, FAM168A, FAM171A1, FAM178B, FARS2, FBXL13, FBXO28, FBXW8, FDFT1, FGF13, FHIT, FKBP5,
FLVCR1, FOXK2, FOXP1, FUS, FYCO1, GANAB, GART, GDA, GGA2, GGNBP2, GMDS, GNL2, GOLGB1, GPR107, GSE1, GTF2H1, GTF2H3, H2AC6, H2AZ2, HACE1, HBE1, HBG1, HBZ, HEATR1, HELQ,
HERC2, HMGA1, HMGCR, HMGCS1, HNRNPF, HOMER2, HSF1, HSP90AA1, HSP90B1, HSPA9, IFT122, IGF1R, IGF2BP1, ILRUN, INO80D, INPP4A, IPO5, ITGB3BP, ITPR1, JARID2, JMJD1C, KAT6A, KDM3B, KDM5B, KIAA0319L,
KIF11, KIF21A, KLHDC10, KLHL20, KLHL22, KMT2C, KMT2E, KMT5B, KRT8, KTN1, LARP1, LARS1, LCLAT1, LMTK2, LOC112694756, LONP1, LRCH3, LRP12, LRRC61, LSG1, MAML2, MAP1B, MAP3K14, MAPK1, MBD4,
MBNL2, MDN1, MED12, MEIS2, METAP1, MIA3, MIB1, MICAL2, MIDEAS, MLXIP, MOB1B, MPHOSPH9, MRPL13, MRTFA, MSN, MTCH2, MTCL2, MTHFD2L, MTOR, MTPN, MTX2, MUSK, MYDGF, MYH9, MYO3B,
NANS, NAP1L1, NAV1, NCOA2, NCOA3, NCOR1, NDC1, NFX1, NIBAN2, NIPBL, NLK, NLRP1, NMU, NOL10, NPLOC4, NR3C1, NR6A1, NSRP1, NUFIP2, NUP205, NUP214, NUSAP1, ORC3, OXCT1, OXSR1,
P4HB, PABPC1, PAIP2, PARK7, PCDH9, PCMTD1, PCNX4, PCSK6, PDCD11, PDCD6IP, PDIA3, PHACTR2, PHACTR4, PHB2, PHTF2, PITPNA, PJA2, PKP4, PLIN4, POLH, POLK, POU6F2, PPP1R12A, PPP3CA, PPP5C,
PRKCSH, PRPF3, PRPF8, PRRC2B, PSMA1, PSMD2, PTK2, PTPN11, PTPN12, PTPN2, PTPRJ, PTPRS, PUM3, PUS7, R3HDM1, RAB11FIP1, RAB1A, RAB6A, RABGAP1, RACK1, RAD21, RAD54L, RAD9A, RALGAPA1, RAN,
RAPGEF1, RBBP4, RBM14-RBM4, RBM20, RBMX, RCC1, RCOR1, RDH13, RESF1, REV3L, RHEB, RHOA, RHOBTB3, RHOH, RHOT1, RNF115, RNGTT, RPL19, RPL22, RPL23, RPL23A, RPL30, RPL36, RPLP0, RPS12,
RPS15, RPS16, RPS18, RPS2, RPS8, RRM1, RRP15, RSBN1L, RSRP1, RUFY2, SCAF11, SCAF4, SCAI, SCARB1, SCD, SCMH1, SEC24B, SEMA4B, SEPTIN9, SETD2, SETD5, SETX, SFPQ, SGMS1, SHTN1,
SIK3, SIPA1L1, SIPA1L3, SLC12A2, SLC1A5, SLC22A23, SLC25A13, SLC25A21, SLC2A3, SLC35D4, SLC38A1, SLC39A6, SLC7A5, SMARCA2, SMC5, SMCHD1, SMIM14, SMURF1, SMYD3, SNAP29, SON, SOS1, SP3, SPATS2, SPIRE1,
SPPL3, SQLE, SRGN, SRP72, SSB, SSBP3, SSR3, ST3GAL2, ST6GAL1, STAT5A, STAU1, STIL, STRBP, STRN3, STT3B, SUCLG2, SUPT3H, SUSD6, SUZ12, SYNGR2, TACC3, TAF1D, TANC2, TAPBP, TBC1D32,
TBL1XR1, TCF12, TCF25, TCF3, TET1, TET3, TFCP2, THOC1, THUMPD2, TIAM2, TJP1, TLE5, TM9SF3, TMED10, TMEM116, TMEM164, TMEM165, TMEM38B, TNPO3, TNRC18, TOP1, TOP2A, TOP3B, TP53BP1, TPST2,
TRIM24, TRIM33, TRPC4AP, TRPM7, TSLIG1, TTC3, TTC7B, TUBB, TXNL4A, UBA6, UBE2L3, UBE2Z, UBL4A, UBN2, UBR2, UBR3, UBR5, USO1, USP24, USP48, VCL, VCP, VHL, VIM, VPS13D,
VPS72, VRK1, WDPCP, WDR45, WNK1, WRN, WWOX, WWP1, XPO5, XPR1, XRCC2, XYLB, YES1, YTHDF3, YY1AP1, ZBED4, ZBTB11, ZBTB20, ZBTB38, ZC3HC1, ZCCHC10, ZCCHC14, ZNF318, ZNF609
